Set: NR2C1 knockdown 96h A549
Species: Homo sapiens
Database: Enrichr library L1000 Kinase and GPCR Perturbations
Set type: genes differentially expressed after knockdown, knockout, mutation or overexpression of the named gene
Resource: https://clue.io/

Up-regulated or higher (300):
CFAP46, SPATA1, ATP1B4, OPRM1, WDR59, PPARA, ADAM3A, PATZ1, POU3F4, TEF, CLCN6, SCN8A, KDM4A, RAB9BP1, LARGE1, MUSK, KIF25-AS1, ACOXL, OSBPL7, TMEM94, TSSK2, CRTC1, SSX7, TBC1D22A, LOC100506571,
DNAJC16, HLA-DRB4, DRD3, KCNE1, PACRG, USP1, GLP2R, IFNA21, NPY2R, HTR1D, ELP3, VENTXP1, POM121L2, DNAJC28, NKX3-2, DRC3, TECTA, OR6A2, BMPR1B, TSC1, MAP2K5, CRB1, SUPT7L, SYT13, ABCC9,
GRIK3, ADRA1D, PAPOLB, OTOF, CREBBP, CFAP68, MYL4, FCAR, F2RL2, HOXD12, ELOA2, PLAGL2, FLJ13224, LINC01558, SEC14L4, GNAT1, FBXO22, NTN1, PVT1, TAF7L, SCAND2P, LBX1, RASGRF1, LRRC23, RSPH14,
PAX7, LOC100507164, PBOV1, NRG2, FBXO4, CTAGE11P, CRYBA1, E2F2, EIF5A2, B3GALT1, JAK3, SLC67A2, CHD2, OR7E24, OPN1SW, GIPR, ARHGAP1, LTA, GNL3LP1, PAFAH2, WNT1, TMOD2, FAM86C1P, GNB5, RREB1,
PSG4, ACTR8, TEX13A, CACNB2, GP6, MIA2, ADCY1, ZCCHC4, GTF3C5, LOC100093698, CA5B, TNFRSF4, PRDM13, RASL10A, GML, NEK1, TACO1, CAPN10, AP4E1, PHEX, SLC35F6, DHX34, COX10, CCDC33, TREH,
GUCY1B2, ATXN3L, THNSL1, DCHS2, ARL15, BMP10, NPAS3, NCR1, ASIP, DGKE, PSG11, MASP1, PKD1L1-AS1, MASP2, ADRA1B, ADGRB3, CIITA, LCOR, SLC4A10, TRMT44, NCKIPSD, TUBB1, TPT1P8, BRSK2, H4C7,
CDH9, ASB4, NPBWR2, HEATR6, DDI2, SPICE1, NFX1, RGR, IFT122, LOC100130354, LILRP2, POU6F2, CCAR2, LPAR4, PACC1, RBMY2FP, TRMT9B, ZNF592, SLC7A5, SMYD5, OR2J2, GRK4, FAM13C, MYCN, OR2J3,
SHANK1, NDUFAF7, GTPBP1, GRIK4, MLNR, PRDM9, PACS1, KCNK15, SPATA6L, DLEC1, PPIAL4A, GPR37L1, RENBP, GPLD1, HEXA, ULK4, TIGD6, MLN, GPR173, URB1, ANKMY1, TTC31, C8B, EEF2KMT, CASS4,
PML, MC3R, IL4, GALNS, GPR68, ZNF324B, IL1RAPL2, COL19A1, DCAF4, NR2E3, TLL2, FUT9, ETV2, INO80B, LIM2, RAPSN, P2RX2, KLHL18, THPO, CHD9, ADGB, NAA60, ATXN7L1, PDE6C, DEPDC5,
DELEC1, SLC6A2, TEC, HOXB8, TEX13B, CNOT4, HS3ST3B1, ST8SIA2, BTG4, GOSR2, OR7A10, TOP3B, AP4S1, PTPN2, CALCR, TTC21B, KCNK13, ZNF343, CRYGB, LRRN2, IDUA, TACR3, MIR622, DLGAP2, CNR2,
CATSPERG, DUSP21, TLL1, HRH2, ZNF205-AS1, SLITRK3, LGALS13, SLC2A4, TNP2, BCO1, CAMTA2, GSC2, DPY19L1P1, IQCH, CNNM2, OR7E19P, ZNF609, FRS3, LINC00588, MIR600HG, LOC257152, PRKCQ, TCP10L3, MLL4, MOS,
FMNL1, HLA-DOA, GCM1, EPOR, ZNF391, CHRNB3, MYCNOS, ADCYAP1R1, ADRA1A, AGBL3, RAB3GAP1, WSCD2, MROH9, TNPO3, CNKSR2, TRPC5, GCKR, PRO2964, NOL10, DNAI2, JPH3, SPACA1, ABCD1, PODXL2, TRBV10-2

Down-regulated or lower (300):
ACKR5, ADAM20, ADGRE3, AGRP, AMELY, AMN, ANXA2, ANXA4, AOC2, AOC4P, APAF1, ARMCX4, ARPIN, ATAD3A, ATG10, AVP, BCKDHB, BCL2, BEAN1, BEST1, BFSP2, BIN3-IT1, BOK, BTBD18, BTBD7,
BTF3, BUB1, C13ORF41, C14ORF56, C1orf21, C1QBP, CACNA1G, CACNA1I, CASP5, CASR, CASZ1, CBLN1, CCIN, CCL27, CCNB1, CCNB2, CD28, CDH22, CELA2A, CEND1, CFL1, CHRD, CHRNA2, CHRNA6, CHRNE,
CHRNG, CLCN1, CLCN2, CMKLR1, CNGB3, CNTN2, COPS7B, COTL1, CPSF6, CROCCP3, CRYGC, CTRL, CYTH3, DEFB126, DKFZP434A062, DMC1, DOHH, DPYSL2, DTNB, EEF1A1, EEF1G, EPO, ETV3, EWSR1, EXD3,
EXTL3, FAM182A, FBXL8, FGD2, FKBP6, FLJ11710, FOXD2, FOXP3, FRMD1, FZR1, GADD45GIP1, GAS8-AS1, GDNF, GFER, GGTLC2, GJA8, GLI1, GLP1R, GLRX3, GNAT2, GNL1, GPATCH4, GPR157, GPR45, GPR50,
GRIN2C, GRK1, GRTP1, GSN-AS1, GUCA1B, HAB1, HAUS5, HCG26, HOXB3, HOXC13, HOXD9, HSPA8, HTR7, HYAL4, IBA57, IFNA6, IFT54, IGH, IGLV6-57, IKZF4, IL23A, INO80D, INPP5K, IRGQ, KCNA10,
KCNA4, KCNC2, KCND1, KCNIP2, KIF25, KLHL1, KRT19P2, KRT3, KRT32, KRT8, KSR1, LGI2, LILRA3, LIMK1, LINC01565, LMTK2, LOC100507630, LOC399904, LOC400084, LOC79015, LOC79999, LPCAT3, MAPK4, MAPK8IP2, MATN1,
MBL1P, MCPH1, MKI67, MMP25, MTCL2, MTMR8, MVK, MYL6, MYL7, N4BP3, NCAPD3, NCAPG, NCAPH2, NCLN, NECTIN1, NEK2, NEU2, NEURL1, NEUROG3, NKX6-1, NOS2, NSD1, NUDT7, NUP188, OCRL,
OR10H1, OR12D2, OSM, PARP1, PCBP3, PCDH1, PCDHA10, PCSK7, PDCD11, PDS5A, PDX1, PFKFB2, PHAF1, PHF7, PHLDB1, PICK1, PKD2L1, PLCH2, PLEKHH3, PNLIPRP1, POM121, POU6F1, PPP2R2D, PPP2R5B, PQBP1,
PRX, PSMD13, PSMD4, PTCH2, QPCTL, RBM17, RBM26, RBMXL2, RBPJL, RDH8, RFX3, RNASEL, ROM1, RPL21, RPL27, RPL35A, RPL7, RPL9, RPLP0, RPS10, RPS14, RPS24, RPS29, RPS2P45, RPS3,
RPS4X, RRH, RTEL1, RUNX2, S100A5, SAMD14, SCIN, SCN7A, SCNN1G, SCTR, SDK2, SGK2, SH3BP1, SHPK, SLC12A4, SLC16A8, SLC25A14, SLC35D1, SMNDC1, SNN, SNTG2, SNX6, SPAG5, SPN, ST20,
STAMBP, SURF2, SUV39H1, TAS2R16, TBC1D29P, TBX10, TBX6, TCP10L, TEDAR, TFPI2, THAP3, TIMM17A, TIMM17B, TLE1, TLE6, TLX1, TMCO1, TMEM209, TMEM238L, TPM1, TPPP, TRAFD1, TRAV8-3, TRIM17, TSR1,
TSR2, TTC38, TTC39A, TUBA1B, TUBA1C, TUBA3C, TYRO3, UBE2B, UBE2N, UBXN1, UNC13A, USP22, VPS53, VWA7, WNT8B, XRCC6, YJU2, ZBP1, ZC3H7B, ZIC4, ZKSCAN5, ZNF197, ZNF280B, ZNF335, ZNF639
